# BRD-K80761414

Organism: Homo sapiens
Source: Harmonizome dataset LINCS L1000 CMAP Chemical Perturbation Consensus Signatures
Set type: small molecule perturbation
Association: gene-small molecule associations by differential expression of gene following small molecule perturbation
Measurement: gene expression by L1000 assay

Increased expression (33):
RPS4Y1, MEF2C, CYP3A5, FGFR2, AUTS2, ETV1, TRIM38, MAPKBP1, EPHB3, STAT5B, AKAP8L, SLC43A3, GCDH, KLHL9, ZNF467, DRD2, CYP4F12, UGT2B17, RNF122, APBB3, TNIK, TSC22D1, SDS, DCT, ID4,
HERC3, VIPAS39, APOBEC3G, VPS26C, ACBD4, UBXN6, TSC2, CA6

Decreased expression (74):
RUVBL1, XIC, NFKBIB, BCAS1, OLIG2, FA2H, KIF1A, NLGN3, DZIP3, GPR17, GRIA3, MASP1, CSPG5, MOG, CACNA1G, RNF32, NKX2-2, CLCN4, F2RL3, PPP4R3B, TPPP3, CFAP46, PMP2, CTNND2, DNMBP,
LARP4B, NPAS3, FXYD7, CDV3, NEK11, CLUL1, COPS7A, ATP11A, SLITRK2, SYNGR3, PTGDR2, NCAN, NACAD, IPPK, OXA1L, NIPAL3, AMZ2, IFNA16, CCL13, PPP4R4, HGD, RAB7A, PLLP, POU4F1, RNF138,
SNX24, CXCR5, SCN1A, KNTC1, TRPV1, DCAF4, IREB2, MAGEB3, PRAMEF12, ASIC1, AKAP3, SLC25A36, LRRC2, ARHGAP22, PACRG, RAB40A, AGPAT4, CNGA3, PTBP2, SLC44A1, CIT, SNX6, NPM3, TMEM185B
